Organism: Mus musculus
Source: Enrichr library HDSigDB Mouse 2021
Set type: gene signatures collected for Huntington's disease research
Resource: https://www.hdinhd.org/

Genes (1266):
Aanat, Abcc2, Abhd14a, Abi3bp, Abra, Acadm, Acd, Ace, Acot13, Acss3, Acta2, Acy3, Adamts6, Adcy6, Adgrg5, Adgrl4, Adgrv1, Adnp, Adora2a, Aff2, Agbl1, Agpat2, Agt, Aig1, Ajap1,
Akap5, Akap9, Akirin2, Alas2, Alg11, Alg3, Alk, Alkbh6, Alkbh7, Alms1, Angpt1, Angptl3, Ankdd1b, Ankef1, Ankib1, Ankrd1, Ankrd12, Ankrd17, Ankrd29, Ankrd34b, Ankrd34c, Ano3, Antkmt, Anxa11, Aoc3,
Apbb2, Apc, Apex2, Apoa1, Apoc1, Appl2, Aprt, Aqp1, Aqp6, Arc, Arfgef3, Arg2, Arglu1, Arhgap21, Arhgdig, Arhgef18, Arhgef33, Arhgef39, Arid1a, Arid2, Arl10, Arl8b, Arpp21, Asap2, Ascc3,
Ash1l, Aste1, Asxl3, Atad2, Atad2b, Atat1, Atf2, Atg10, Atg12, Atn1, Atp11c, Atp1b3, Atxn2, Axin2, B3gnt5, B9d2, Bambi, Barhl2, Basp1, Baz1a, Baz2b, Bcl2l14, Bcl2l15, Bex1, Bhlha15,
Bicra, Bloc1s1, Bloc1s4, Bmi1, Bmp2k, Bmp7, Bmpr2, Bmyc, Bnc2, Bola3, Bptf, Brca2, Bri3, Brwd3, Bsn, Btbd16, Btla, C2cd4d, C5ar1, C8g, Caap1, Cabyr, Cacna1f, Cacng3, Calb1,
Calca, Camk2n2, Camk4, Camta1, Caps2, Capzb, Card19, Carhsp1, Carmil1, Cartpt, Cat, Catsperz, Cbll1, Cbln3, Cbr1, Ccdc15, Ccdc169, Ccdc171, Ccdc18, Ccdc182, Ccdc183, Ccdc28b, Ccdc3, Ccdc59, Ccdc66,
Ccdc74a, Ccer2, Cck, Ccl11, Ccnb1, Ccnd2, Ccnd3, Ccnk, Cd180, Cd248, Cd28, Cd300e, Cd300lf, Cd33, Cd68, Cd72, Cd79a, Cd82, Cdca4, Cdh12, Cdh15, Cdh3, Cdk12, Cdk2ap2, Cdk6,
Cdkal1, Cdkl5, Cdkn1b, Cdr1, Ceacam2, Cenpf, Cenpi, Cenpu, Cenpv, Cenpx, Cep112, Cep162, Cep20, Cep290, Cep295nl, Cep350, Cep76, Cep85l, Cfap126, Cfap300, Cfap46, Cfap47, Cfap69, Cfp, Chchd10,
Chdh, Cherp, Chga, Chic1, Chn2, Ciao2b, Cibar2, Cisd1, Cisd3, Ckap2l, Cldn11, Cldn4, Cldn8, Clec2l, Clock, Cltc, Cmtm5, Cmya5, Cnksr2, Cnot3, Cnot4, Cnpy1, Cntn5, Cntn6, Coch,
Col8a1, Col8a2, Comtd1, Cops9, Corin, Coro1b, Coro6, Cox20, Cox6a1, Cox6c, Cox7a2, Cox7b, Cox7c, Cox8a, Cpa4, Cpa6, Cpox, Cr2, Cramp1, Crat, Crb2, Creb3l1, Creb5, Crebbp, Creg1,
Crip3, Cript, Crtam, Cryaa, Cryab, Csmd1, Csmd3, Csnk2a2ip, Csnk2b, Cst3, Ctnna3, Ctnnd1, Ctxn3, Cxcr2, Cyb5d1, Cybb, Cyp24a1, Cystm1, Dalrd3, Dao, Dap, Dcakd, Dcc, Dcdc2b, Dcdc2c,
Dcst1, Dctd, Dctpp1, Dcxr, Ddi1, Ddt, Ddx60, Depdc1b, Desi1, Dexi, Dgka, Dgkh, Dhrs3, Dhtkd1, Diablo, Diaph3, Dkk1, Dlx3, Dlx6, Dmd, Dmrt3, Dmrta1, Dmxl2, Dnah11, Dnajc24,
Dnajc4, Dok1, Dpagt1, Dpcd, Dpf1, Dpm3, Dpysl2, Dr1, Dst, Dtnb, Duoxa1, Dusp3, Dynll1, Dynll2, Dynlrb1, Dzip1, E2f2, Ebf1, Eda2r, Edf1, Eef1akmt1, Efcab5, Efna1, Efna2, Eif3k,
Eif4ebp1, Eif4ebp2, Eif5b, Elavl4, Elk4, Elob, Elof1, Emcn, Emx1, Endog, Enpp2, Entr1, Ep300, Ep400, Epb41l5, Epha6, Ephx4, Epx, Epyc, Erbin, Erc1, Ercc1, Erf, Erfe, Esrp1,
Ethe1, Etnppl, Eva1b, Evi2, Exoc4, Exph5, Ezhip, F2rl2, Fa2h, Fam107a, Fam120c, Fam135a, Fam135b, Fam178b, Fam186a, Fam193a, Fam20a, Fam221b, Fam227b, Fam50a, Fam89b, Far2, Fat2, Fat3, Fat4,
Fau, Fbrs, Fbrsl1, Fbxl22, Fbxo4, Fcer1g, Fcmr, Fcrl6, Fdx2, Fer, Fgd4, Fgf10, Fgfr3, Fgfr4, Fhl2, Fign, Filip1l, Fkbp9, Fli1, Fmc1, Fmn1, Fn1, Foxc1, Foxd1, Foxf2,
Foxj3, Foxo4, Foxq1, Frat1, Fstl4, Fth1, Fus, Fut9, Fxyd1, Fxyd2, Fxyd5, Fyb2, Fzd3, Fzd4, G6pc3, Gab3, Gabbr2, Gabra6, Gabrb1, Gabrd, Gabrg3, Gabrr2, Gadd45gip1, Gal, Galnt10,
Gamt, Gas2l3, Gatad2b, Gchfr, Gcm1, Gcnt7, Gde1, Gdf10, Gfra4, Gfy, Gigyf2, Gin1, Gins2, Gjb2, Gjb6, Glcci1, Gli2, Gli3, Glis1, Glis3, Glrx5, Glt1d1, Gnai1, Gnai2, Gnas,
Gnat1, Gnaz, Gng13, Gng3, Gng5, Golgb1, Golm2, Gp1bb, Gpc6, Gpr139, Gpr151, Gpr171, Gpr183, Gpr4, Gpr75, Gpr82, Gpr87, Gpr88, Gprin3, Gps2, Gpx3, Grik2, Grin2a, Grin2b, Grina,
Grk1, Grn, Grp, Grpr, Gsdma2, Gstm2, Gstp1, Gtf3a, Gucy1a2, Gypa, H2ac13, H2ac19, H2ac20, H2bc14, H2bc21, Hacd1, Has2, Hcfc1r1, Hcn1, Hdac9, Hecw1, Helz, Herpud2, Hes3, Hgs,
Hif1a, Hif3a, Higd1b, Hint1, Hipk2, Hivep3, Hlx, Hmgb1, Hmgcs1, Hmx2, Hnf1b, Hoxb6, Hoxb7, Hpcal1, Hrct1, Hsd11b2, Hsd17b2, Hsd3b9, Hspa1l, Hspb1, Hspb6, Hspb7, Htr2a, Htr2b, Hydin,
Hykk, Hypk, Id1, Id3, Idh3g, Idi2l, Idua, Ier5l, Ifitm10, Ifitm2, Ift20, Ift43, Ift70a2, Igf2bp3, Igfbp7, Igflr1, Igsf9b, Il12a, Il12rb1, Il16, Il17rb, Il17rd, Il18, Il18bp, Il2,
Il20rb, Il33, Il36g, Inka1, Inka2, Ino80d, Insl5, Iqcj, Iqck, Irf6, Iscu, Itgbl1, Itih3, Itpr1, Itpripl1, Jmjd1c, Kansl1l, Kcna2, Kcng1, Kcnh5, Kcnh7, Kcnip3, Kcnj10, Kcnj16, Kcnn2,
Kctd14, Kif24, Klf12, Klf2, Klf5, Klhl10, Klhl28, Klk6, Kmt2a, Kmt2c, Kmt2e, Kmt5a, Knl1, Krt28, Krt7, Krtcap2, Ktn1, Lactbl1, Lamp2, Lamtor3, Lamtor5, Lbhd1, Lca5l, Lcp2, Lctl,
Leng9, Leo1, Letm2, Lgi4, Lin28a, Lix1l, Lnpep, Lpp, Lrba, Lrch3, Lrrc17, Lrrc18, Lrrc19, Lrrc39, Lrrc7, Lrrc75a, Lrriq1, Lrtm1, Lsm1, Lsm2, Lsm7, Lst1, Ltbp1, Ltbp2, Lxn,
Ly6g6e, Ly6g6f, Lyrm1, Lysmd2, Macc1, Mageb16, Mal, Malsu1, Maml2, Mamld1, Man1b1, Map1b, Map3k7cl, Marchf11, Mast4, Mbd5, Mcidas, Mcmbp, Mdga2, Med21, Med26, Med29, Med30, Megf11, Mest,
Mettl21c, Mettl23, Mettl27, Mfap3, Mfsd2a, Mgmt, Mical2, Mki67, Mlip, Mmaa, Mmachc, Mmp12, Mmp13, Mmrn1, Moap1, Morn2, Mpc2, Mpig6b, Mpp4, Mpv17l2, Mrpl30, Mrpl34, Mrpl53, Mrpl54, Mrps15,
Mrps2, Mrps24, Mrps6, Mrtfb, Msh4, Msh5, Msra, mt-Co2, mt-Cytb, mt-Nd2, mt-Nd4l, mt-Nd5, mt-Nd6, Mthfs, Mtx1, Muc6, Mucl3, Mustn1, Mybpc3, Myh11, Myh4, Myh7, Myl9, Mylk4, Mymk,
Myocd, Myod1, Naa38, Naalad2, Naaladl2, Nab1, Nabp2, Nasp, Nav2, Nbeal1, Ncam1, Ncapg, Ncoa6, Ncor2, Ndnf, Ndrg2, Ndst2, Ndst3, Ndst4, Ndufa12, Ndufa6, Ndufab1, Ndufaf2, Ndufaf4, Ndufaf6,
Ndufb7, Ndufb8, Ndufc1, Ndufs7, Ndufs8, Ndufv3, Neb, Nedd8, Nefh, Nefm, Nenf, Neto2, Neurod1, Neurod2, Nexn, Nf1, Nfat5, Nfia, Nfix, Nfkbib, Nfkbid, Nid2, Nipbl, Nkain4, Nlgn1,
Nmrk1, Nop10, Npas2, Npas3, Npat, Npl, Npy, Nr2f1, Nr4a2, Nrg1, Nrg3, Nrk, Nrn1l, Nrxn1, Nrxn3, Nsg2, Nsmce4a, Nt5c, Nt5dc2, Ntm, Ntsr1, Ntsr2, Nudt21, Nufip2, Nup214,
Nup43, Nup98, Nxpe2, Ocstamp, Ogn, Olfm1, Olig2, Omd, Onecut1, Onecut2, Onecut3, Opn4, Oprm1, Optc, Orc6, Oscar, Osmr, Otos, Otud7b, Ovol1, P4ha3, Pabpc1l, Pabpc5, Pacc1, Paip2,
Palmd, Pam, Papolb, Parp2, Pax5, Pax8, Pcbd2, Pcbp3, Pcdh11x, Pcdha6, Pcdhb17, Pcdhb22, Pcdhga7, Pcdhgb1, Pcgf1, Pcgf6, Pclaf, Pclo, Pcm1, Pcp2, Pcsk1n, Pdap1, Pde5a, Pde6a, Pde6g,
Pde6h, Pde8a, Pdgfa, Pdia4, Pds5a, Pdzd9, Penk, Pf4, Pglyrp1, Phf14, Phf6, Phykpl, Pibf1, Pik3r5, Pilrb2, Pla2g4a, Pla2g5, Pla2r1, Plagl1, Pld6, Plec, Plekha5, Plekhn1, Plin4, Plp1,
Plpp3, Pmp22, Pms1, Pnpla2, Pogz, Polq, Polr2a, Polr2c, Polr2i, Pom121, Pop7, Pou3f2, Pou3f4, Pou4f1, Pou5f1, Pou6f2, Pp2d1, Ppa2, Ppargc1a, Ppargc1b, Ppbp, Ppdpf, Ppie, Ppil6, Ppp1r17,
Ppp1r1a, Ppp1r3b, Ppp1r3e, Ppp3r2, Prdm5, Prdm8, Prdm9, Prelid1, Prickle4, Prkdc, Prob1, Proser1, Prpf40a, Prr15l, Prr36, Prrc2c, Prxl2a, Psma2, Psmc3ip, Psmc4, Psmg4, Ptchd1, Ptchd4, Ptgds, Ptges3,
Ptgfrn, Ptpn22, Ptprd, Ptprq, Ptrhd1, Purg, Pwp2, Pxk, Pyy, Qrich1, Qser1, Qtrt2, R3hdm1, R3hdm2, Rab20, Rab4a, Rab5a, Rab5if, Rad50, Rad52, Rad9b, Ralgapa1, Ramp2, Ranbp9, Raph1,
Rapsn, Rara, Rasgef1b, Rasl10a, Rbis, Rbm33, Rbm38, Rbm4, Rccd1, Rdh5, Reep6, Rere, Rev1, Rev3l, Rfx7, Rgcc, Rgs1, Rgs19, Rhpn2, Rif1, Rims2, Rinl, Rnase1, Rnf111, Rnf180,
Rnf43, Rorb, Rp1l1, Rp9, Rpgrip1, Rpl10a, Rpl13, Rpl14, Rpl17, Rpl18a, Rpl19, Rpl21, Rpl27, Rpl27a, Rpl28, Rpl32, Rpl35rt, Rpl36, Rpl37rt, Rpl4, Rpp21, Rpp40, Rprd2, Rps19bp1, Rps20,
Rps27l, Rps5, Rpusd1, Rras, Rrbp1, Rtca, Rtl1, Rtl8a, Rtn4r, Rtp3, Runx1t1, Runx2, Rwdd1, S100a11, S100a8, Sack1b, Sack1d, Sag, Sap130, Sap25, Sass6, Satb2, Sbk3, Scand1, Scaper,
Scg5, Scmh1, Scml2, Scn2b, Scx, Sebox, Sec11c, Sec14l4, Sec24a, Sec24b, Selenof, Selenom, Selenov, Selp, Selplg, Sema6a, Septin1, Septin2, Serpina10, Serpina7, Serpind1, Setd2, Sfr1, Sfrp5, Sft2d2,
Sgcd, Sh2d3c, Sh3bgrl3, Sh3pxd2b, Sh3rf3, Shank1, Shc3, Shisal2b, Shq1, Slain1, Slamf7, Slc13a1, Slc13a5, Slc1a2, Slc22a8, Slc26a1, Slc26a3, Slc27a6, Slc29a3, Slc35b1, Slc35f4, Slc35g2, Slc37a2, Slc38a6, Slc45a3,
Slc5a12, Slc8a1, Slfn5, Slitrk3, Slurp1, Smad4, Smap1, Smarca1, Smc3, Smoc1, Smpx, Snai2, Snap91, Snapc3, Snx11, Snx3, Socs7, Sorbs2, Sox18, Sp2, Spa17, Spaca6, Spag17, Spag5, Spata3,
Spata33, Spata7, Spata9, Spdya, Spint2, Spta1, Srgap1, Srgn, Srm, Srpx, Ss18l2, Ssc5d, Sst, Sstr1, Stac3, Stag1, Stap2, Stard6, Stk3, Stk32a, Strn3, Stx19, Sult1a1, Svep1, Swt1,
Sycp2, Syn1, Syn3, Syne1, Syne2, Syt10, Tacr1, Taf9, Tagln2, Tanc2, Taok1, Tas1r3, Tasl, Tbc1d19, Tbck, Tceal1, Tcf15, Tcf7, Tcp11l1, Tenm4, Tent2, Tet2, Tex47, Tfap2a, Tfg,
Tg, Tgfa, Them4, Themis, Thoc7, Timm8b, Tjp3, Tlcd3a, Tm2d1, Tm4sf20, Tma7, Tmc3, Tmc6, Tmcc3, Tmed3, Tmem108, Tmem150a, Tmem150b, Tmem160, Tmem258, Tmem35b, Tmem60, Tmem74, Tmem79, Tmem82,
Tmprss11d, Tmprss15, Tmprss4, Tmsb10, Tnfrsf13c, Tnfsf18, Tnfsf9, Tns4, Tomm6, Tox2, Tpgs1, Tpm2, Tra2a, Trex1, Trim40, Trim56, Triobp, Trir, Trmt112, Trmt1l, Trnp1, Trpc6, Trpm1, Trpm6, Trpv3,
Trpv4, Tspan18, Tsr3, Ttc9b, Ttn, Ttyh1, Txlng, Tymp, Tyms, Tyr, Tzmp1, Uba52, Ubald1, Ubc, Ube2e1, Ubn2, Uimc1, Unc13d, Upf2, Upf3b, Uqcr10, Uqcrb, Uqcrq, Usf3, Ush2a,
Usp2, Usp50, Uxs1, Vash1, Vat1, Vax2, Vcan, Vegfb, Vip, Vkorc1, Vmac, Vps13b, Vps25, Vps37a, Vsig8, Vstm4, Wasl, Wbp1, Wdcp, Wdr27, Wdr44, Wdr89, Wfikkn1, Whamm, Wipf3,
Wnk1, Wnt10b, Wnt3a, Xkr4, Xkr6, Xkrx, Xpa, Xpnpep2, Yap1, Ybx2, Ybx3, Yif1b, Ylpm1, Ypel3, Zbed6, Zbtb20, Zbtb6, Zbtb8b, Zc3h6, Zcrb1, Zdbf2, Zdhhc21, Zdhhc22, Zfand5, Zfand6,
Zfhx3, Zfhx4, Zfp14, Zfp2, Zfp36l2, Zfp37, Zfp957, Zfr, Zgpat, Zgrf1, Zic5, Zkscan1, Zmat1, Zmiz1, Znrf3, Zscan10

Set: Genes Changed In Pons Of ATXN3-dupKI HET Mice GSE117605
Study: GSE117605
